# Microglia (Type 1) Gene Module From Mouse Brain PMID20616000

Organism: Mus musculus
Source: Enrichr library HDSigDB Mouse 2021
Set type: gene signatures collected for Huntington's disease research
Resource: https://www.hdinhd.org/

Genes (64):
Pcbd1 Itgb2l Nnat B2m Spp1 Rbp4 Ifi27l2b Tmem176a Epop Smoc1 Ppp2cb Cmbl Epb41l4b Calcr Edem1 Sytl4 Avp Cd63 Nptx1 Fhl1 Kcna5 Tfpt Blcap Magel2 Igfbp6
Apod Marcksl1 Vip Tmem176b Myh7 Mesd Hrk Slc12a7 Slc27a2 Mapk3 Ptch1 Gstp1 Ahi1 Rgs10 S100a4 Zfhx3 Neurod6 Npas2 Gpx3 Cort Efnb3 Mgp Ifitm2 Trhr Prkcd
Cck Nudt19 Tro Dkk3 Mcfd2 Tnfsf12 Patj Gaa Resp18 Hap1 Vkorc1 Pnck Calb2 Wdr6

Study: PMID:20616000
